Organism: Homo sapiens
Source: Enrichr library LINCS L1000 Chem Pert
Set type: genes differentially expressed after treatment with a drug or compound
Resource: https://clue.io/

Up-regulated or higher (70):
- ADAMTS1 (ADAM metallopeptidase with thrombospondin type 1 motif 1)
- ADH1B (alcohol dehydrogenase 1B (class I), beta polypeptide)
- ADIRF (adipogenesis regulatory factor)
- AGTR1 (angiotensin II receptor type 1)
- AMIGO2 (adhesion molecule with Ig like domain 2)
- AOX1 (aldehyde oxidase 1)
- BEX1 (brain expressed X-linked 1)
- CCN2 (cellular communication network factor 2)
- CCN3 (cellular communication network factor 3)
- CCND1 (cyclin D1)
- CCNG2 (cyclin G2)
- CHN2 (chimerin 2)
- COL11A1 (collagen type XI alpha 1 chain)
- CRP (C-reactive protein)
- DCN (decorin)
- DEPP1 (DEPP autophagy regulator 1)
- DIAPH2 (diaphanous related formin 2)
- DKK3 (dickkopf Wnt signaling pathway inhibitor 3)
- DUSP10 (dual specificity phosphatase 10)
- DUSP3 (dual specificity phosphatase 3)
- F13A1 (coagulation factor XIII A chain)
- FBN1 (fibrillin 1)
- FGB (fibrinogen beta chain)
- FGFR2 (fibroblast growth factor receptor 2)
- FGG (fibrinogen gamma chain)
- FOXO4 (forkhead box O4)
- GLUL (glutamate-ammonia ligase)
- GRB7 (growth factor receptor bound protein 7)
- GSTA1 (glutathione S-transferase alpha 1)
- HBP1 (HMG-box transcription factor 1)
- HDAC9 (histone deacetylase 9)
- HGF (hepatocyte growth factor)
- IGFBP1 (insulin like growth factor binding protein 1)
- IKZF1 (IKAROS family zinc finger 1)
- IRS2 (insulin receptor substrate 2)
- KLHL24 (kelch like family member 24)
- LDLR (low density lipoprotein receptor)
- LOX (lysyl oxidase)
- LY6E (lymphocyte antigen 6 family member E)
- MAN1A1 (mannosidase alpha class 1A member 1)
- MFAP5 (microfibril associated protein 5)
- MFGE8 (milk fat globule EGF and factor V/VIII domain containing)
- MT1G (metallothionein 1G)
- MTSS1 (MTSS I-BAR domain containing 1)
- N4BP2L1 (NEDD4 binding protein 2 like 1)
- NFE2L1 (NFE2 like bZIP transcription factor 1)
- NT5E (5'-nucleotidase ecto)
- NUPR1 (nuclear protein 1, transcriptional regulator)
- PCK1 (phosphoenolpyruvate carboxykinase 1)
- PLAAT3 (phospholipase A and acyltransferase 3)
- PLCB1 (phospholipase C beta 1)
- PRSS12 (serine protease 12)
- PTGIS (prostaglandin I2 synthase)
- RBKS (ribokinase)
- RRAS2 (RAS related 2)
- SERPINF1 (serpin family F member 1)
- SGCE (sarcoglycan epsilon)
- SGK1 (serum/glucocorticoid regulated kinase 1)
- SNX13 (sorting nexin 13)
- STAR (steroidogenic acute regulatory protein)
- SULF1 (sulfatase 1)
- SYNE3 (spectrin repeat containing nuclear envelope family member 3)
- TCF7L2 (transcription factor 7 like 2)
- THBS1 (thrombospondin 1)
- TM4SF1 (transmembrane 4 L six family member 1)
- TNFSF10 (TNF superfamily member 10)
- TOX (thymocyte selection associated high mobility group box)
- TPST2 (tyrosylprotein sulfotransferase 2)
- VAV3 (vav guanine nucleotide exchange factor 3)
- VPS28 (VPS28 subunit of ESCRT-I)

Down-regulated or lower (45):
- AKR1B10 (aldo-keto reductase family 1 member B10)
- DDIT4 (DNA damage inducible transcript 4)
- DCK (deoxycytidine kinase)
- ARPC1A (actin related protein 2/3 complex subunit 1A)
- RFC2 (replication factor C subunit 2)
- FABP7 (fatty acid binding protein 7)
- NEMP1 (nuclear envelope integral membrane protein 1)
- PBK (PDZ binding kinase)
- IFRD2 (interferon related developmental regulator 2)
- RNASEH2A (ribonuclease H2 subunit A)
- CKAP4 (cytoskeleton associated protein 4)
- S100P (S100 calcium binding protein P)
- LTF (lactotransferrin)
- AQP3 (aquaporin 3 (Gill blood group))
- CDC6 (cell division cycle 6)
- MYBL2 (MYB proto-oncogene like 2)
- RRM2 (ribonucleotide reductase regulatory subunit M2)
- TCN1 (transcobalamin 1)
- SLC39A8 (solute carrier family 39 member 8)
- NUCKS1 (nuclear casein kinase and cyclin dependent kinase substrate 1)
- GALE (UDP-galactose-4-epimerase)
- PARP2 (poly(ADP-ribose) polymerase 2)
- CDCA3 (cell division cycle associated 3)
- FEN1 (flap structure-specific endonuclease 1)
- PGC (progastricsin)
- CREB1 (cAMP responsive element binding protein 1)
- MAP7 (microtubule associated protein 7)
- GINS1 (GINS complex subunit 1)
- SHCBP1 (SHC binding and spindle associated 1)
- CXCL8 (C-X-C motif chemokine ligand 8)
- TUBB4B (tubulin beta 4B class IVb)
- GLIPR1 (GLI pathogenesis related 1)
- AK1 (adenylate kinase 1)
- RRM1 (ribonucleotide reductase catalytic subunit M1)
- SPP1 (secreted phosphoprotein 1)
- PAICS (phosphoribosylaminoimidazole carboxylase and phosphoribosylaminoimidazolesuccinocarboxamide synthase)
- PLK1 (polo like kinase 1)
- FOXM1 (forkhead box M1)
- UBE2S (ubiquitin conjugating enzyme E2 S)
- TUBB2A (tubulin beta 2A class IIa)
- NEFL (neurofilament light chain)
- C6orf62 (chromosome 6 open reading frame 62)
- TUBG1 (tubulin gamma 1)
- TUBB3 (tubulin beta 3 class III)
- FABP5 (fatty acid binding protein 5)

Gene list: LJP006 HS578T 24H-GDC-0941-0.12
